Organism: Homo sapiens
Source: Enrichr library LINCS L1000 Chem Pert
Set type: genes differentially expressed after treatment with a drug or compound
Resource: https://clue.io/

Up-regulated or higher (107):
FBXO9 MTMR7 CST8 MEIS3P1 ETV2 ITPR1 NOTCH1 FBXO11 CPN2 CSN3 MAP2K2 LTF CALCRL ARID5B ARHGAP33 SORBS3 EBP APEH ASF1B DOCK5 BCL2 CCR3 CD80 EN1 ECEL1
FDFT1 CAPN10 REG1CP ART1 CASP10 CD44 GNAI3 ELAC2 AKAP13 ECD CDK10 HCCS ZNF862 POU5F1P4 CALU DPT DBT HACD3 DYNC1LI2 ALDOB FZD4 ITGB5 TLCD3A ARHGAP35 PRR5
C11orf71 ANXA2P2 NBR1 CD209 BOP1 GNAI2 EI24 CDC42BPA ACTB OSGIN1 HESX1 ADAMTS7 ADAM28 NCR3 SNHG20 PTPRF CRYZ CLDN7 ADH5 ANXA2P1 CLEC4A GTF2H3 ADAM11 C1orf54 HLA-DRA
RAC2 INE1 SPACA9 UTP14A PRCP MT1G NPY DNAH6 ATP1A1 TRIM13 APRT GPER1 CCL25 ADCY9 CAMK2B WIPI1 ZNF821 FAM184A DHRS12 DNMT3L CCDC59 SMNDC1 IL17RC PKP3 PTGES
TMEM230 CDKN2A GREM2 DMTN BIRC2 DDX52 DENND2A

Down-regulated or lower (65):
- ANXA11 (annexin A11)
- DRAM1 (DNA damage regulated autophagy modulator 1)
- CPOX (coproporphyrinogen oxidase)
- TIMM9 (translocase of inner mitochondrial membrane 9)
- ASPH (aspartate beta-hydroxylase)
- BAG3 (BAG cochaperone 3)
- RBCK1 (RANBP2-type and C3HC4-type zinc finger containing 1)
- SSTR3 (somatostatin receptor 3)
- SIKE1 (suppressor of IKBKE 1)
- DSG2 (desmoglein 2)
- HUNK (hormonally up-regulated Neu-associated kinase)
- CCND2 (cyclin D2)
- AGGF1 (angiogenic factor with G-patch and FHA domains 1)
- IDUA (alpha-L-iduronidase)
- PLXNA1 (plexin A1)
- RFPL2 (ret finger protein like 2)
- ITGB4 (integrin subunit beta 4)
- PLSCR1 (phospholipid scramblase 1)
- HLTF (helicase like transcription factor)
- ATP8B2 (ATPase phospholipid transporting 8B2)
- HAGH (hydroxyacylglutathione hydrolase)
- COX7C (cytochrome c oxidase subunit 7C)
- RPL31 (ribosomal protein L31)
- TIMM17B (translocase of inner mitochondrial membrane 17B)
- BATF (basic leucine zipper ATF-like transcription factor)
- PLSCR2 (phospholipid scramblase 2)
- NALF2 (NALCN channel auxiliary factor 2)
- SLC22A1 (solute carrier family 22 member 1)
- DEPDC5 (DEP domain containing 5, GATOR1 subcomplex subunit)
- EED (embryonic ectoderm development)
- HLF (HLF transcription factor, PAR bZIP family member)
- CTNNA1 (catenin alpha 1)
- HDC (histidine decarboxylase)
- HLA-B (major histocompatibility complex, class I, B)
- HSPG2 (heparan sulfate proteoglycan 2)
- AP1M2 (adaptor related protein complex 1 subunit mu 2)
- XPNPEP2 (X-prolyl aminopeptidase 2)
- P2RY14 (purinergic receptor P2Y14)
- ALOX5AP (arachidonate 5-lipoxygenase activating protein)
- KRT31 (keratin 31)
- ALDH6A1 (aldehyde dehydrogenase 6 family member A1)
- INO80B (INO80 complex subunit B)
- CHST3 (carbohydrate sulfotransferase 3)
- FKBP4 (FKBP prolyl isomerase 4)
- ARMH3 (armadillo like helical domain containing 3)
- PTPRK (protein tyrosine phosphatase receptor type K)
- ICMT (isoprenylcysteine carboxyl methyltransferase)
- MELK (maternal embryonic leucine zipper kinase)
- CAPZA2 (capping actin protein of muscle Z-line subunit alpha 2)
- FGA (fibrinogen alpha chain)
- NCR1 (natural cytotoxicity triggering receptor 1)
- YRDC (yrdC N6-threonylcarbamoyltransferase domain containing)
- NPHS1 (NPHS1 adhesion molecule, nephrin)
- CPNE6 (copine 6)
- NPR2 (natriuretic peptide receptor 2)
- IDH3A (isocitrate dehydrogenase (NAD(+)) 3 catalytic subunit alpha)
- PLXDC1 (plexin domain containing 1)
- CDYL (chromodomain Y like)
- P2RY2 (purinergic receptor P2Y2)
- KERA (keratocan)
- PLP1 (proteolipid protein 1)
- MTCL1 (microtubule crosslinking factor 1)
- POLR3F (RNA polymerase III subunit F)
- HS3ST1 (heparan sulfate-glucosamine 3-sulfotransferase 1)
- CYP2E1 (cytochrome P450 family 2 subfamily E member 1)

Gene set: CPC010 MCF7 6H-wortmannin-10.0
